Organism: Homo sapiens
Source: Harmonizome dataset NIBR DRUG-seq U2OS MoA Box Gene Expression Profiles
Set type: drug perturbation
Association: gene-drug perturbation associations by differential expression of gene following drug perturbation
Measurement: gene expression by RNA-seq

Decreased expression (1):
- BUB1B (BUB1 mitotic checkpoint serine/threonine kinase B)

Gene list: BA-39-HG26_0.01uM
Dose=0.01uM, Methoxsalen, Cytochrome P450 CYP1A2 Inhibitors;DNA-Damaging Drugs targeting CYP1A2 (Novartis, 4114)
Link: https://pubchem.ncbi.nlm.nih.gov/compound/4114
